Organism: Rattus norvegicus
Source: Enrichr library DrugMatrix
Set type: genes differentially expressed in rat or human cells and tissues after a compound
Resource: https://ntp.niehs.nih.gov/drugmatrix/

Up-regulated or higher (306):
G3bp2, Anxa5, Glod5, Cipc, Rps17, Cdkn1a, Eef1b2, Hspb8, Rab5if, Dstn, Mdh2, Hspb7, Pecr, Cd53, Babam2, Cpt1a, Ppp1r3c, Mpnd, Nlgn2, Srsf5, Dnpep, Hadh, Selenow, Rab11a, Tnfaip1,
Cpt1b, Rps19, Plxnb1, Fhl1, Mrpl41, Snx33, Serping1, Cd36, Adprhl1, Mlip, Tmod4, LOC494529, Sult1a1, Ppp1cb, Sh3bgrl3, Dync1li2, Got2, Nfe2l2, Etf1, Mrpl14, LOC690109, Kifc1, Spink8, Herpud1, Gadd45a,
Lgals3bp, Decr1, Depp1, Actr10, Psma2, Cops9, Vamp5, Slc4a1ap, Sirt5, C1s, Psmc2, Cxcl11, Trim28, Tbce, Mrps35, Dnaja2, Ptgr2, Gpnmb, Ltap1, Hmgb2, Penk, Sar1b, Lamtor4, Psma5, Hectd1,
Psmb3, Pnpla2, Per1, Tagln2, Sesn1, Fam111a, Rps11, Acat1, Canx, Arf4, Hmgn1, Fabp4, C13h1orf115, Mmp2, Zfp638, Oas1k, Tnfsf12, Anp32e, Hmox1, Tsc22d1, Aldh6a1, Ivns1abp, Cyp4b1, Rtn1, Bola1,
Nnt, Hibadh, Lrp1, Ehd2, Nit2, Aoc3, Retreg1, Pde4dip, Pdk1, Anxa1, S100a4, Prodh1, Tfam, Eif5, Cox7a2l, Alas2, Pdk4, Atp5f1d, Rbis, Echs1, Tnni3k, Tgm2, Col4a1, Slc25a4, Sptbn1,
Ciao2b, Ints14, Wbp2, Mrps24, Tacr1, Ypel3, Cdk19, Pxmp4, Tmem134, Emc10, Pnp, Cryab, Mrpl53, Mavs, Ndufb11, Ppp4r3a, Rbm39, Clu, Plat, Xpo1, Pcbp1, Krcc1, Echdc2, Smagp, Schip1,
Rps15, Ywhah, Cox7b, Inpp5a, Itm2c, Gsta3, Use1, Pacsin2, Myh9, Mrpl28, Vrk3, Hmgn3, Sparc, Acads, Rpl10a, Trim35, Tprg1l, Mrps23, Dnajc9, Cidea, Igfbp3, Tcp11l2, Cpd, Ttc1, Apoo,
Pofut2, Ctla2a, Rps20, Washc3, Sorbs1, Txn1, Mybpc3, Gpcpd1, Txnip, Ccl6, Selenop, Tnni3, Atp6v0b, Trappc2, H1f0, Myh11, Stmn1, Fat1, Mxd4, Rai14, Pmpca, Folr1, Tceal9, Secisbp2l, Tmem256,
Plpbp, Fyttd1, Hltf, Nol3, Cd74, Pfdn5, Rpl39, Resf1, Mgp, Cavin3, Pgm1, Ccdc28a, Bckdhb, Creg1, Klf15, Bag3, Ivd, Col2a1, Atp5f1c, RT1-Da, Ppfibp1, Pyroxd2, Tsc22d4, Slpi, Lgals3,
Guk1, Anpep, Maf1, Mpc1, Rab11b, Emc3, Tgoln2, Psmb7, Ubl3, Ppargc1a, Pacsin3, Ldb3, Pitrm1, Cav1, Psme2, Btf3, Lamp1, Ltn1, Macrod1, Cox18, Mgmt, Cstb, Hadhb, Acy1, Timm10,
Rps6, Hprt1, Lyz2, Rnaset2, Cib1, Prph, Swi5, Ndufb5, Src, Ubxn6, Trim63, Furin, Mat2b, Actl6a, Cox6a2, Bcas2, Atp5mc3, Gdi2, Snrnp27, Vwf, Stat3, Cops4, Rpl10, Timp4, Kcna2,
Mrpl32, Chkb, Cpeb4, Tyrobp, Cavin1, Fam107a, Ube2b, Selenoh, Ndufa5, Vegfa, Itga7, Ubqln4, Ifngr1, Pdlim3, Wbp1l, Anapc2, Grpel1, Tbca, Csnk1d, Ndufa10l1, Ran, Fam162a, Als2cl, Nrep, Oxr1,
Mrpl9, Gpihbp1, Stard7, Mrpl16, C1qc, Rpl23

Down-regulated or lower (294):
Ywhag Amfr Ndufa3 Pgk1 Plekhb2 Nomo1 Psmd11 Ldhb Kmt2b Hopx Sctr Hhatl Phospho1 Hspa5 Pkp2 Akr1a1 Chpt1 Rnf10 Pde4b LOC685548 Slc25a20 Jam2 Unc119 Rrad Irf9
Pdk2 Sh3bgr Atp2b1 Kgd4 Ccng1 Hspb3 Rxrg Psmc5 Lum Araf Pts Ndufb10 Tppp3 Actn2 Ppif Banf1 Rps3a Fitm2 Lynx1 Alpk3 Popdc1 Smad5 Klc2 Gpx3 Atp5f1a
Adora3 Rps8 Idh3g Dusp3 Popdc2 Opa1 Rims1 Ndufs7 Tcf4 Adra1b Ntmt1 Ppp1r18 Fbxw5 Mag Loxl1 Irf2bpl C20h6orf136 Lsm12 Shb Inha Pccb Nme2 Acot13 Tfrc Pitpnb
Thada Hsbp1 Raly Pfkm Cox8b Oxa1l Mims1 Egln1 Hmga2 Rpl21 Lamtor1 Ldha Pmm2 Wsb2 Micos10 Mfn1 Tep1 Rcan2 Tbc1d7 Ppp2r1b Msrb1 Cav3 Pln Ephx2 Ndufaf8
Pxylp1 RGD1561181 Ibsp Ngdn Fh Plbd1 Ap2m1 Dynlt3 Sod1 Dram2 Vegfb Ndufb7 Tubb4b Palm2akap2 Ppp3ca Mrpl15 Ndufb8 Grn Nptxr Mef2a Tns1 Cr1l Miga2 Dyrk2 Abcb10
Fhl2 RGD1565157 Cltc Cuta Apln Galnt2 Ube2l3 LOC120102456 Gstp1 Fth1 Ramp2 Hccs Ttyh3 Ccnd2 Rbpms Mapk6 Ddx1 Alas1 Ptgr1 Smtn Snx6 Ola1 Hspb6 Myl3 Atp5mc1
Mtarc2 Sert1 Casq2 Cdk5rap1 Mmp15 Hspbp1 Prdx2 Myadm Ncln Ndufs6 Rtn2 Mtx2 Egln3 Efr3a Smyd2 Lrrc4b Slc35f5 Rab3a Pmp22 Lrpprc Psma6 Dlat Hk1 Kansl2 Ndufs2
Dcn Uqcc1 Calm2 Mtus1 Sox4 Tmem14c Col6a3 Arl2bp Ldhal1 Mylk3 Dynll1 Akr1b1 Tuba1b Mrpl42 Tle5 Mrpl17 Pttg1ip Vim Ppa1 Pgam1 Bola3 Ppp1cc Ccdc141 Arl1 Hspa8
Sub1 Phlda1 Tpt1 Gfpt2 Camk2g Arhgap21 Cep19 Gpsm1 Foxa3 Bckdk Ltbp4 Ppp1r14c Dsp Alad Slain2 Mfap5 Clns1a Arid2 Psmc1 Igfbp5 Plrg1 Atp1a3 Mrfap1 Pkdcc Ckm
Gja1 Htra3 Ceacam3 Atp5po Klf4 Atp1b1 Kcnk2 Ackr3 Timm17a Sparcl1 Sdhd Acsl1 Sypl1 Mfn2 Cdv3l1 Coq7 Trim72 RGD1565889 Kat2b G0s2 Bsg Coa5 Anapc5 Isg20l1 Ptgis
C1qbp Gpc1 Sdcbp Timm23 Id1 Gamt Coq3 Uqcrh Atp5mc2 Prkar2a Dhrs7 Hnrnpk Nek7 Adsl Mdh1 Retsat Fbln2 Ugp2 Nedd4 Pcsk6 Cox10 Kdelr2 Cycs Tspan3 Pabir1
Rpl6 Scn4a Idh3a Notch1 Gars1 Suclg1 Sec31a Slc30a9 Mtch2 Hcfc1r1 Slc16a1 Cspg4 Eln Vdac3 Atp5pb Bmal1 Lypla2 Rbpms2 Slc25a3

Gene list: Daunorubicin-4 mg/kg in Saline-Rat-Heart-28d
